# PSMB8

Organism: Homo sapiens
Source: Harmonizome dataset CM4AI KOLF21J CRISPRi Gene Perturbation Atlas
Set type: gene perturbation
Association: gene-gene perturbation associations by differential expression of gene A following perturbation of gene B
Measurement: gene expression by RNA-seq

proteasome (prosome, macropain) subunit, beta type, 8. The proteasome is a multicatalytic proteinase complex with a highly ordered ring-shaped 20S core structure. The core structure is composed of 4 rings of 28 non-identical subunits; 2 rings are composed of 7 alpha subunits and 2 rings are composed of 7 beta subunits. Proteasomes are distributed throughout eukaryotic cells at a high concentration and cleave peptides in an ATP/ubiquitin-dependent process in a non-lysosomal pathway. An essential function of a modified proteasome, the immunoproteasome, is the processing of class I MHC peptides. This gene encodes a member of the proteasome B-type family, also known as the T1B family, that is a 20S core beta subunit. This gene is located in the class II region of the MHC (major histocompatibility complex). Expression of this gene is induced by gamma interferon and this gene product replaces catalytic subunit 3 (proteasome beta 5 subunit) in the immunoproteasome. Proteolytic processing is required to generate a mature subunit. Two alternative transcripts encoding two isoforms have been identified; both isoforms are processed to yield the same mature subunit. [provided by RefSeq, Jul 2008] (NCBI Entrez Gene Database, 5696)

Increased expression (260):
FABP9 OVCH1 NUGGC ENTPD3 SMTNL1 ARSA C5orf47 TMEM190 APOBEC3H C3 APBB3 PEAR1 SPDYE6 ADGRE5 PRICKLE3 GZMM AP5S1 PCDHB4 RASA4B CLEC4G EYA4 CCDC87 DPPA3 LRRN4 ST8SIA4
CATSPERQ PEAK3 MAGEB17 HTR6 TMC3 GLUD2 ENPP6 ZNF667 JCHAIN BMP2 CYP27B1 PLIN1 CELF3 SPAM1 FGF20 SACK1A C1orf116 WDR87 SLC6A4 KCNJ8 EQTN ZNF816 SHISA7 GCKR LRRC10B
TRPV5 ADAMTSL5 EDDM3A SFTPB H2BC26 ABCG5 PTK6 RGPD1 C1QTNF9B GNG13 MYOM3 DUSP15 CCL5 CRIP1 SLC15A5 DIRAS2 CRIP2 BHLHE40 LOC124900192 MPIG6B JAML KASH5 ANKRD40CL H2BC1 ELFN2
YPEL4 WDR64 PROC OR52E5 OR51M1 DUSP29 IQCN SCPPPQ1 ACKR5 CIMIP2B SPMIP9 DNAAF19 C3orf85 NOTCH2NLB CIMAP1D C19orf85 LOC124906010 RHEX GCSAM ZNF705A UBE2QL1 IDO2 CLEC3A IRF5 TMIE
TNFSF13B ACTL10 RS1 ELAVL4 SCARA5 SBK3 SMOC2 NPIPB9 SLC45A2 LRRN4CL OR13H1 ASIC1 GDF9 VCX3A C7orf57 EXOC3L4 C6orf118 TBX6 SH3TC2 MIA PLEKHG7 SP6 AMER2 CCDC158 GLYATL3
DNAH10 DQX1 TAS2R50 RPL4 OLFML1 SLC11A1 TMED6 MAMLD1 ISL1 ALDH3B1 IL17REL FAM25G MC5R LSS CELA2B TCF21 SCGB1A1 ZMYND12 ITGA3 FEZF2 APOF RPA4 TEKT5 P2RX1 KLK14
OR4D1 DCT MSMP KLHL10 CLUL1 ERVV-1 GPR146 ESPNL HLA-DMB PPP1R27 UPK1A NT5C1B ITGAX C20orf144 FBXL22 ZNF843 ASTL PRPH TBX1 PTPN20 MESP2 TG ANKRD53 SYNGR4 CFP
APOA1 ADAM20 GAD2 IL18R1 CHRNA10 SLC22A9 PF4V1 HIC1 TNFSF4 SLC10A4 SGCG LOXL4 PRG2 NPR3 ACSM2A GRM2 ELL3 TMEM52B TRAF3IP3 FRMPD2 PRR22 C4orf33 CD80 CD8B DNAAF3
SLC51B SPACA3 GH2 SLC30A10 RTN4RL1 NELL1 JPH2 C22orf23 CYP3A43 RNF39 TRAM1L1 CHAD FIP1L1 USE1 FSTL5 LGALS9 SFPQ IP6K1 CPSF2 CCDC85A SGSH ZNF84 NAPB SCGB2B2 UBE2J2
MED17 PPP1R3B HPS6 ARHGAP39 NFKBIB NECTIN1 TOMM34 POGLUT2 CFAP43 AADAT SPTSSA PAK5 NDUFV1 C12orf56 EWSR1 XBP1 PDE4D SLF2 WSB2 CMTM6 RMI1 ASPHD2 RIOK1 SMIM12 TECPR1
BAG6 SPDYE2 ANO1 ZBTB24 AKT1 POLE3 CCS NAPEPLD OAZ1 ENTREP1

Decreased expression (115):
- H4C4 (H4 clustered histone 4)
- JAKMIP3 (Janus kinase and microtubule interacting protein 3)
- UQCRHL (ubiquinol-cytochrome c reductase hinge protein like)
- SLC16A5 (solute carrier family 16 member 5)
- CCDC120 (coiled-coil domain containing 120)
- B3GALNT1 (beta-1,3-N-acetylgalactosaminyltransferase 1 (Globoside blood group))
- GPR135 (G protein-coupled receptor 135)
- DEGS2 (delta 4-desaturase, sphingolipid 2)
- TFAP2C (transcription factor AP-2 gamma)
- CBARP (CACN subunit beta associated regulatory protein)
- APCDD1 (APC down-regulated 1)
- UGT3A1 (UDP glycosyltransferase family 3 member A1)
- SPX (spexin hormone)
- RPS6KL1 (ribosomal protein S6 kinase like 1)
- MRPL52 (mitochondrial ribosomal protein L52)
- AMDHD1 (amidohydrolase domain containing 1)
- KCNRG (potassium channel regulator)
- NYAP1 (neuronal tyrosine phosphorylated phosphoinositide-3-kinase adaptor 1)
- STAP2 (signal transducing adaptor family member 2)
- AIPL1 (AIP like 1 HSP90 co-chaperone)
- ZFYVE26 (zinc finger FYVE-type containing 26)
- CACNB3 (calcium voltage-gated channel auxiliary subunit beta 3)
- COL20A1 (collagen type XX alpha 1 chain)
- CFAP90 (cilia and flagella associated protein 90)
- ODAD2 (outer dynein arm docking complex subunit 2)
- DNAI3 (dynein axonemal intermediate chain 3)
- CPHXL2 (cytoplasmic polyadenylated homeobox like 2)
- RAG1 (recombination activating 1)
- CAPN9 (calpain 9)
- C20orf203 (chromosome 20 open reading frame 203)
- BCO2 (beta-carotene oxygenase 2)
- CFAP52 (cilia and flagella associated protein 52)
- LGSN (lengsin, lens protein with glutamine synthetase domain)
- GLIPR1L1 (GLIPR1 like 1)
- SCN7A (sodium voltage-gated channel alpha subunit 7)
- FAS (Fas cell surface death receptor)
- ZER1 (zyg-11 related cell cycle regulator)
- SLC8A3 (solute carrier family 8 member A3)
- RAD1 (RAD1 checkpoint DNA exonuclease)
- BEX1 (brain expressed X-linked 1)
- KCNA3 (potassium voltage-gated channel subfamily A member 3)
- CALHM2 (calcium homeostasis modulator family member 2)
- UBAP1L (ubiquitin associated protein 1 like)
- SNAP91 (synaptosome associated protein 91)
- HCLS1 (hematopoietic cell-specific Lyn substrate 1)
- ZNF599 (zinc finger protein 599)
- MAP2K5-DT (MAP2K5 divergent transcript)
- RRH (retinal pigment epithelium-derived rhodopsin homolog)
- CKMT1B (creatine kinase, mitochondrial 1B)
- GET4 (guided entry of tail-anchored proteins factor 4)
- KRIT1 (KRIT1 ankyrin repeat containing)
- SMYD2 (SET and MYND domain containing 2)
- COL9A2 (collagen type IX alpha 2 chain)
- BMX (BMX non-receptor tyrosine kinase)
- BAIAP2 (BAR/IMD domain containing adaptor protein 2)
- ALPK1 (alpha kinase 1)
- GLB1L2 (galactosidase beta 1 like 2)
- CACNA1E (calcium voltage-gated channel subunit alpha1 E)
- ALDH1B1 (aldehyde dehydrogenase 1 family member B1)
- STARD8 (StAR related lipid transfer domain containing 8)
- MTHFD1L (methylenetetrahydrofolate dehydrogenase (NADP+ dependent) 1 like)
- TMEM266 (transmembrane protein 266)
- AKR1E2 (aldo-keto reductase family 1 member E2)
- RBFA (ribosome binding factor A)
- PRTFDC1 (phosphoribosyl transferase domain containing 1)
- LACC1 (laccase domain multifunctional purine nucleosidase 1)
- FBXO6 (F-box protein 6)
- ATG4B (autophagy related 4B cysteine peptidase)
- COL4A2 (collagen type IV alpha 2 chain)
- VPS4B (vacuolar protein sorting 4 homolog B)
- RNF14 (ring finger protein 14)
- DENND4B (DENN domain containing 4B)
- TM6SF2 (transmembrane 6 superfamily member 2)
- GARIN1B (golgi associated RAB2 interactor 1B)
- SLC25A20 (solute carrier family 25 member 20)
- SPATA20 (spermatogenesis associated 20)
- AMPD3 (adenosine monophosphate deaminase 3)
- MSMO1 (methylsterol monooxygenase 1)
- ASB7 (ankyrin repeat and SOCS box containing 7)
- BRD7 (bromodomain containing 7)
- IQCE (IQ motif containing E)
- ZNF223 (zinc finger protein 223)
- HYPK (huntingtin interacting protein K)
- C9orf72 (C9orf72-SMCR8 complex subunit)
- MAP7D2 (MAP7 domain containing 2)
- NCF2 (neutrophil cytosolic factor 2)
- FOXRED1 (FAD dependent oxidoreductase domain containing 1)
- NPIPB11 (nuclear pore complex interacting protein family member B11)
- SLC39A14 (solute carrier family 39 member 14)
- RAMAC (RNA guanine-7 methyltransferase activating subunit)
- SPEN (spen family transcriptional repressor)
- TRIP6 (thyroid hormone receptor interactor 6)
- CILK1 (ciliogenesis associated kinase 1)
- DOCK6 (dedicator of cytokinesis 6)
- GOLT1B (golgi transport 1B)
- TMEM221 (transmembrane protein 221)
- CCZ1 (CCZ1 vacuolar protein trafficking and biogenesis associated)
- ITM2A (integral membrane protein 2A)
- GUK1 (guanylate kinase 1)
- AMN1 (antagonist of mitotic exit network 1 homolog)
- FLNA (filamin A)
- UBE3C (ubiquitin protein ligase E3C)
- ATAD1 (ATPase family AAA domain containing 1)
- NMNAT2 (nicotinamide nucleotide adenylyltransferase 2)
- ZNF691 (zinc finger protein 691)
- RAPGEF6 (Rap guanine nucleotide exchange factor 6)
- TOMM40 (translocase of outer mitochondrial membrane 40)
- FRMD4A (FERM domain containing 4A)
- ATXN1L (ataxin 1 like)
- ZNF423 (zinc finger protein 423)
- LRRC28 (leucine rich repeat containing 28)
- TRPC4AP (transient receptor potential cation channel subfamily C member 4 associated protein)
- LRRC9 (leucine rich repeat containing 9)
- DYNLT2B (dynein light chain Tctex-type 2B)
- ARHGAP12 (Rho GTPase activating protein 12)
